Gene set: Pyridoxine (hydrochloride)_PANC-1
Species: Homo sapiens
Database: Harmonizome dataset Tahoe Therapeutics Tahoe 100M Perturbation Atlas
Description: Pyridoxine (hydrochloride) perturbation in PANC-1 cell line (Tahoe Therapeutics)
Set type: drug perturbation
Association: gene-drug perturbation associations by differential expression of gene following drug perturbation
Measurement: gene expression by RNA-seq

Increased expression (100):
VCL, ITGA2, AKAP12, ASPH, MYH9, NPM1, CD44, WWTR1, SUPT5H, PLOD2, PITPNC1, MACF1, VMP1, ELL2, TM4SF1, SRRM2, MKI67, APLP2, HNRNPA2B1, CSNK1A1, ANKRD11, ITGB1, PLEKHG2, UBC, HSP90AB1,
ZSWIM6, TBC1D8, LPP, JMJD1C, UBASH3B, RPS12, ITGAV, EFNA5, HUWE1, MCL1, TOP2A, IMMP2L, PTK2, NFAT5, DNAJC5, SPRED2, SMYD3, ZNF780B, AHNAK2, SPTBN1, HSP90AA1, FLNA, DNMBP, SLC38A2, EEF2,
CALM2, THSD4, HMGA2, TRIP12, EIF4G3, INTS6, ZFAND3, NT5E, EEF1A1, SLC4A7, PDE10A, MYO1E, SEMA3C, PAF1, IL6ST, MSN, HERC4, PTPN14, DST, ZFP36, KPNA4, SMURF2, KLF7, EXOC6B, HIVEP2,
CTTN, BIRC2, MYO10, UACA, SATB2, USP47, ACTN4, DDAH1, ERBIN, EGR1, ITGB5, TFPI, ZNF644, CRIM1, DOCK5, EIF4G1, SFPQ, MAP3K20, PDLIM5, LUZP1, HSPA8, NAP1L1, MAGI2, PDE4D, EIF3A

Decreased expression (100):
- RPS16 (ribosomal protein S16)
- HSP90B1 (heat shock protein 90 beta family member 1)
- RPL35A (ribosomal protein L35a)
- HSPA5 (heat shock protein family A (Hsp70) member 5)
- ERO1A (endoplasmic reticulum oxidoreductase 1 alpha)
- AHNAK (AHNAK nucleoprotein)
- HSPG2 (heparan sulfate proteoglycan 2)
- EEPD1 (endonuclease/exonuclease/phosphatase family domain containing 1)
- MYOF (myoferlin)
- ZCCHC7 (zinc finger CCHC-type containing 7)
- LDHA (lactate dehydrogenase A)
- RPLP1 (ribosomal protein lateral stalk subunit P1)
- CTSD (cathepsin D)
- TRIO (trio Rho guanine nucleotide exchange factor)
- PGK1 (phosphoglycerate kinase 1)
- HMGA1 (high mobility group AT-hook 1)
- TANC2 (tetratricopeptide repeat, ankyrin repeat and coiled-coil containing 2)
- SCD (stearoyl-CoA desaturase)
- SEPTIN7 (septin 7)
- FBL (fibrillarin rRNA 2'-O-methyltransferase)
- ERRFI1 (ERBB receptor feedback inhibitor 1)
- S100A6 (S100 calcium binding protein A6)
- TMSB10 (thymosin beta 10)
- P4HB (prolyl 4-hydroxylase subunit beta)
- RPS24 (ribosomal protein S24)
- PTMA (prothymosin alpha)
- PDIA3 (protein disulfide isomerase family A member 3)
- TNS3 (tensin 3)
- MORF4L2 (mortality factor 4 like 2)
- TMEM123 (transmembrane protein 123)
- SEMA4B (semaphorin 4B)
- WDR45B (WD repeat domain 45B)
- LOC112694756 (uncharaterized LOC112694756)
- TAPBP (TAP binding protein)
- EGFR (epidermal growth factor receptor)
- VDAC1 (voltage dependent anion channel 1)
- MTHFD1L (methylenetetrahydrofolate dehydrogenase (NADP+ dependent) 1 like)
- SMAD3 (SMAD family member 3)
- FTH1 (ferritin heavy chain 1)
- BIRC6 (baculoviral IAP repeat containing 6)
- SLC25A36 (solute carrier family 25 member 36)
- GFPT1 (glutamine--fructose-6-phosphate transaminase 1)
- ANXA2 (annexin A2)
- GNAS (GNAS complex locus)
- ZMYND8 (zinc finger MYND-type containing 8)
- ACBD3 (acyl-CoA binding domain containing 3)
- SEPTIN9 (septin 9)
- KCNMA1 (potassium calcium-activated channel subfamily M alpha 1)
- PPARG (peroxisome proliferator activated receptor gamma)
- HM13 (histocompatibility minor 13)
- ATP2A2 (ATPase sarcoplasmic/endoplasmic reticulum Ca2+ transporting 2)
- CMIP (c-Maf inducing protein)
- PDIA5 (protein disulfide isomerase family A member 5)
- FOXO3 (forkhead box O3)
- MTCL1 (microtubule crosslinking factor 1)
- PABPC1 (poly(A) binding protein cytoplasmic 1)
- JPT2 (Jupiter microtubule associated homolog 2)
- MYBL1 (MYB proto-oncogene like 1)
- ASNS (asparagine synthetase (glutamine-hydrolyzing))
- LMAN1 (lectin, mannose binding 1)
- RPS19 (ribosomal protein S19)
- RNF220 (ring finger protein 220)
- MRPS6 (mitochondrial ribosomal protein S6)
- DDIT4 (DNA damage inducible transcript 4)
- RAB1A (RAB1A, member RAS oncogene family)
- TMEM165 (transmembrane protein 165)
- PERP (p53 apoptosis effector related to PMP22)
- ERGIC1 (endoplasmic reticulum-golgi intermediate compartment 1)
- CBL (Cbl proto-oncogene)
- SPINT2 (serine peptidase inhibitor, Kunitz type 2)
- RPS5 (ribosomal protein S5)
- IGF1R (insulin like growth factor 1 receptor)
- WSB1 (WD repeat and SOCS box containing 1)
- SUCO (SUN domain containing ossification factor)
- CNNM2 (cyclin and CBS domain divalent metal cation transport mediator 2)
- BZW2 (basic leucine zipper and W2 domains 2)
- SEC23IP (SEC23 interacting protein)
- ATP5F1B (ATP synthase F1 subunit beta)
- CRABP2 (cellular retinoic acid binding protein 2)
- IFITM3 (interferon induced transmembrane protein 3)
- RPS13 (ribosomal protein S13)
- UGCG (UDP-glucose ceramide glucosyltransferase)
- RAB1B (RAB1B, member RAS oncogene family)
- SEC63 (SEC63 protein translocation regulator)
- RPL11 (ribosomal protein L11)
- COPB2 (coat protein complex I subunit beta 2)
- ERLEC1 (endoplasmic reticulum lectin 1)
- CDK19 (cyclin dependent kinase 19)
- DEK (DEK proto-oncogene)
- SLCO4A1 (solute carrier organic anion transporter family member 4A1)
- TUT4 (terminal uridylyl transferase 4)
- COPB1 (coat protein complex I subunit beta 1)
- HSPD1 (heat shock protein family D (Hsp60) member 1)
- CD47 (CD47 molecule)
- RPL4 (ribosomal protein L4)
- RPL28 (ribosomal protein L28)
- SPDYA (speedy/RINGO cell cycle regulator family member A)
- SEPTIN2 (septin 2)
- MFGE8 (milk fat globule EGF and factor V/VIII domain containing)
- ARID4B (AT-rich interaction domain 4B)
